Organism: Homo sapiens
Source: Harmonizome dataset Tahoe Therapeutics Tahoe 100M Perturbation Atlas
Set type: drug perturbation
Association: gene-drug perturbation associations by differential expression of gene following drug perturbation
Measurement: gene expression by RNA-seq

Increased expression (100):
- CDH13 (cadherin 13)
- AHNAK (AHNAK nucleoprotein)
- SLC39A11 (solute carrier family 39 member 11)
- MYH9 (myosin heavy chain 9)
- ANKRD11 (ankyrin repeat domain 11)
- FLNA (filamin A)
- HSP90AA1 (heat shock protein 90 alpha family class A member 1)
- HSP90AB1 (heat shock protein 90 alpha family class B member 1)
- S100A10 (S100 calcium binding protein A10)
- TRIO (trio Rho guanine nucleotide exchange factor)
- CSTB (cystatin B)
- MSI2 (musashi RNA binding protein 2)
- RND3 (Rho family GTPase 3)
- PALM2AKAP2 (PALM2 and AKAP2 fusion)
- MT2A (metallothionein 2A)
- PLEC (plectin)
- MDM2 (MDM2 proto-oncogene)
- TMSB10 (thymosin beta 10)
- HDAC9 (histone deacetylase 9)
- PRKAG2 (protein kinase AMP-activated non-catalytic subunit gamma 2)
- RPS6 (ribosomal protein S6)
- TPT1 (tumor protein, translationally-controlled 1)
- ITGA3 (integrin subunit alpha 3)
- NAV2 (neuron navigator 2)
- RPL37A (ribosomal protein L37a)
- HNRNPA2B1 (heterogeneous nuclear ribonucleoprotein A2/B1)
- RPL23 (ribosomal protein L23)
- LMNA (lamin A/C)
- RPLP2 (ribosomal protein lateral stalk subunit P2)
- E2F7 (E2F transcription factor 7)
- BHLHE40 (basic helix-loop-helix family member e40)
- RPL35 (ribosomal protein L35)
- RPLP1 (ribosomal protein lateral stalk subunit P1)
- RPS6KA2 (ribosomal protein S6 kinase A2)
- HIVEP2 (HIVEP zinc finger 2)
- RPS8 (ribosomal protein S8)
- CALR (calreticulin)
- RPL35A (ribosomal protein L35a)
- LOC112694756 (uncharaterized LOC112694756)
- ITPR3 (inositol 1,4,5-trisphosphate receptor type 3)
- PPP1R15A (protein phosphatase 1 regulatory subunit 15A)
- RPL28 (ribosomal protein L28)
- RPL19 (ribosomal protein L19)
- LDHA (lactate dehydrogenase A)
- IGFN1 (immunoglobulin like and fibronectin type III domain containing 1)
- MACF1 (microtubule actin crosslinking factor 1)
- ASPH (aspartate beta-hydroxylase)
- TM4SF19 (transmembrane 4 L six family member 19)
- AHNAK2 (AHNAK nucleoprotein 2)
- FSTL1 (follistatin like 1)
- RHOBTB3 (Rho related BTB domain containing 3)
- YWHAG (tyrosine 3-monooxygenase/tryptophan 5-monooxygenase activation protein gamma)
- RPS5 (ribosomal protein S5)
- SEC61G (SEC61 translocon subunit gamma)
- RPS27 (ribosomal protein S27)
- RPS19 (ribosomal protein S19)
- RPL34 (ribosomal protein L34)
- ANKRD28 (ankyrin repeat domain 28)
- HS3ST3A1 (heparan sulfate-glucosamine 3-sulfotransferase 3A1)
- ENO1 (enolase 1)
- RPS12 (ribosomal protein S12)
- RPL12 (ribosomal protein L12)
- HILPDA (hypoxia inducible lipid droplet associated)
- RPS11 (ribosomal protein S11)
- CENPF (centromere protein F)
- ULK1 (unc-51 like autophagy activating kinase 1)
- FGFR1 (fibroblast growth factor receptor 1)
- CDC42EP3 (CDC42 effector protein 3)
- RASSF8 (Ras association domain family member 8)
- RPS23 (ribosomal protein S23)
- PTMA (prothymosin alpha)
- LGALS1 (galectin 1)
- BNIP3 (BCL2 interacting protein 3)
- MYL6 (myosin light chain 6)
- MEAK7 (MTOR associated protein MEAK7)
- RPL36 (ribosomal protein L36)
- LENG8 (leukocyte receptor cluster member 8)
- RPS2 (ribosomal protein S2)
- SPTAN1 (spectrin alpha, non-erythrocytic 1)
- BCL2L1 (BCL2 like 1)
- EEF2 (eukaryotic translation elongation factor 2)
- NPM1 (nucleophosmin 1)
- ANKRD30B (ankyrin repeat domain 30B)
- GLRX (glutaredoxin)
- SORBS2 (sorbin and SH3 domain containing 2)
- MIDEAS (mitotic deacetylase associated SANT domain protein)
- ANKRD1 (ankyrin repeat domain 1)
- LIMS1 (LIM zinc finger domain containing 1)
- DTNA (dystrobrevin alpha)
- PABPN1 (poly(A) binding protein nuclear 1)
- RPS13 (ribosomal protein S13)
- RPL27 (ribosomal protein L27)
- FOSL2 (FOS like 2, AP-1 transcription factor subunit)
- RPS27A (ribosomal protein S27a)
- UAP1L1 (UDP-N-acetylglucosamine pyrophosphorylase 1 like 1)
- RPS24 (ribosomal protein S24)
- RAB7A (RAB7A, member RAS oncogene family)
- TPM3 (tropomyosin 3)
- HSPD1 (heat shock protein family D (Hsp60) member 1)
- RPL31 (ribosomal protein L31)

Decreased expression (100):
- IGFBP3 (insulin like growth factor binding protein 3)
- LOX (lysyl oxidase)
- FBN1 (fibrillin 1)
- SPARC (secreted protein acidic and cysteine rich)
- COL8A1 (collagen type VIII alpha 1 chain)
- ZBTB20 (zinc finger and BTB domain containing 20)
- LOXL2 (lysyl oxidase like 2)
- DCBLD2 (discoidin, CUB and LCCL domain containing 2)
- COL1A2 (collagen type I alpha 2 chain)
- TFPI (tissue factor pathway inhibitor)
- ZC3HAV1 (zinc finger CCCH-type containing, antiviral 1)
- SERPINE1 (serpin family E member 1)
- ADAMTS6 (ADAM metallopeptidase with thrombospondin type 1 motif 6)
- AKAP12 (A-kinase anchoring protein 12)
- MX2 (MX dynamin like GTPase 2)
- GLIS3 (GLIS family zinc finger 3)
- COL3A1 (collagen type III alpha 1 chain)
- PLAT (plasminogen activator, tissue type)
- COL5A2 (collagen type V alpha 2 chain)
- DLG1 (discs large MAGUK scaffold protein 1)
- AKT3 (AKT serine/threonine kinase 3)
- DST (dystonin)
- THBS2 (thrombospondin 2)
- MAP4 (microtubule associated protein 4)
- GPC6 (glypican 6)
- RIGI (RNA sensor RIG-I)
- STAT1 (signal transducer and activator of transcription 1)
- SERPINE2 (serpin family E member 2)
- ARL15 (ARF like GTPase 15)
- EHBP1 (EH domain binding protein 1)
- IFIT3 (interferon induced protein with tetratricopeptide repeats 3)
- EIF2AK2 (eukaryotic translation initiation factor 2 alpha kinase 2)
- MEIS2 (Meis homeobox 2)
- FRMD5 (FERM domain containing 5)
- RSAD2 (radical S-adenosyl methionine domain containing 2)
- NDRG1 (N-myc downstream regulated 1)
- RNF213 (ring finger protein 213)
- CD44 (CD44 molecule (IN blood group))
- TANC2 (tetratricopeptide repeat, ankyrin repeat and coiled-coil containing 2)
- TAGLN2 (transgelin 2)
- PARP14 (poly(ADP-ribose) polymerase family member 14)
- ANXA2 (annexin A2)
- B2M (beta-2-microglobulin)
- PSD3 (pleckstrin and Sec7 domain containing 3)
- MAP1B (microtubule associated protein 1B)
- JAZF1 (JAZF zinc finger 1)
- SEMA5A (semaphorin 5A)
- GULP1 (GULP PTB domain containing engulfment adaptor 1)
- ITGB1 (integrin subunit beta 1)
- IFIH1 (interferon induced with helicase C domain 1)
- KLF7 (KLF transcription factor 7)
- UBC (ubiquitin C)
- PARD3 (par-3 family cell polarity regulator)
- STC1 (stanniocalcin 1)
- PDE4D (phosphodiesterase 4D)
- SBF2 (SET binding factor 2)
- SCD (stearoyl-CoA desaturase)
- DPYSL3 (dihydropyrimidinase like 3)
- IFI16 (interferon gamma inducible protein 16)
- P4HA2 (prolyl 4-hydroxylase subunit alpha 2)
- IFIT2 (interferon induced protein with tetratricopeptide repeats 2)
- TENM3 (teneurin transmembrane protein 3)
- RBMS3 (RNA binding motif single stranded interacting protein 3)
- DHRSX (dehydrogenase/reductase X-linked)
- KIFAP3 (kinesin associated protein 3)
- RPS6KC1 (ribosomal protein S6 kinase C1)
- SLFN5 (schlafen family member 5)
- P4HA1 (prolyl 4-hydroxylase subunit alpha 1)
- NHS (NHS actin remodeling regulator)
- CD99 (CD99 molecule (Xg blood group))
- BNIP3L (BCL2 interacting protein 3 like)
- MYADM (myeloid associated differentiation marker)
- SH3KBP1 (SH3 domain containing kinase binding protein 1)
- SP100 (SP100 nuclear body protein)
- NFKBIZ (NFKB inhibitor zeta)
- VEGFC (vascular endothelial growth factor C)
- RTN4 (reticulon 4)
- CCL5 (C-C motif chemokine ligand 5)
- HIVEP3 (HIVEP zinc finger 3)
- TTC3 (tetratricopeptide repeat domain 3)
- NF1 (neurofibromin 1)
- SVIL (supervillin)
- WARS1 (tryptophanyl-tRNA synthetase 1)
- FNDC3A (fibronectin type III domain containing 3A)
- RABGEF1 (RAB guanine nucleotide exchange factor 1)
- TDRD7 (tudor domain containing 7)
- ASH1L (ASH1 like histone lysine methyltransferase)
- NUFIP2 (nuclear FMR1 interacting protein 2)
- PRRX1 (paired related homeobox 1)
- SLC5A3 (solute carrier family 5 member 3)
- HLA-B (major histocompatibility complex, class I, B)
- SP3 (Sp3 transcription factor)
- TCF12 (transcription factor 12)
- MBD5 (methyl-CpG binding domain protein 5)
- DDX60L (DExD/H-box 60 like)
- SSBP2 (single stranded DNA binding protein 2)
- BIRC6 (baculoviral IAP repeat containing 6)
- DKK3 (dickkopf Wnt signaling pathway inhibitor 3)
- NEK7 (NIMA related kinase 7)
- DSCAM (DS cell adhesion molecule)

Gene list: Lopinavir_A-172
Lopinavir perturbation in A-172 cell line (Tahoe Therapeutics)
